Organism: Mus musculus
Source: Enrichr library RNAseq Automatic GEO Signatures Mouse
Set type: genes differentially expressed between conditions of a GEO RNA-seq study

Up-regulated or higher (250):
Cobll1, Cgnl1, Rprm, Rbms1, Llgl2, Plac8, Tmem98, Dcbld2, Gja1, Myrf, Upk3b, Adamts17, Sparc, Itga3, Slc1a3, Adam19, Paics, Plagl1, Rai14, Hoxb3, Slc2a1, Mns1, Thsd4, Vim, Clu,
Clspn, Arl4c, Cacna2d1, Ca4, Ccdc80, Gm8113, Igfbp4, Pwwp3b, Gli2, Pclaf, Ptpn14, Mecom, Slf2, Cavin2, Hand2, Cdc42ep1, Cul4b, Noct, Ackr3, Skp2, Rrm2, Gprc5c, Vnn1, Tmem108, Akap5,
Ddb1, Uhrf1, Col1a1, Fgfr3, Mthfd1, Bmper, Tek, Hells, Snai2, Kdr, Alpk3, Sh3bp4, Fndc3c1, Pold1, Lig1, Pde4c, Ece1, Lrp1, Lasp1, Ptbp1, Gas1, Dse, Lrp2, Lama1, Slc2a3,
Nabp1, Pitx2, Cald1, Lta4h, Tmem88, Resf1, Lin28a, Amotl2, Podxl, Dnah8, Tubb5, Epb41l5, Nuak1, Col11a1, Ggta1, Tle3, Ankrd1, Frmd4a, Ahnak, Zfpm1, St6gal1, Nnat, Peg10, Ugdh, Mybl2,
Kirrel1, Hand1, Cd59b, Gfpt2, Flrt3, Spin2c, Slc38a6, Rgs5, Daam1, Mtap, Pcdh18, Elovl6, Gm21596, Dab2, Flnb, Efnb2, Lhfpl2, Wwc2, Akap12, Gli3, Fbln2, Tceal9, Arhgap28, Ddr1, Ccnd2,
Dut, G430049J08Rik, Phlda2, Basp1, Tagln2, Vstm2b, Nopchap1, Nrp2, Prdm6, Chaf1b, Hspa12b, Pmp22, Ptpra, F2r, Krt18, Foxo4, Gm44248, Htra2, Zfp462, Stard8, Dusp9, Pcsk5, Mterf3, Aif1l, Il6st,
Arhgap29, Nol4l, Lima1, Pkdcc, Zmiz1, Svep1, Cnn3, Cd24a, Rnf213, Patj, Ptma, Samhd1, Cmah, Wls, Mest, Zim1, Peg3, Prph, Synpo2, Cux2, Fzd4, Sipa1l2, S1pr2, Bex3, Sgce,
Lifr, Hoxa1, Thbs1, Lipa, Krt8, Aprt, Msh2, Adamts2, Amot, Ccnd3, Ezr, Rrm1, Rnd3, Mcm7, Klhl6, Frmd6, Mdc1, Mmp2, Irs2, Lrrn4, Mybbp1a, Mrc2, Gm14681, Myo10, Gm4322,
Radil, Tuba1a, Adamts9, Sult5a1, Cdh3, Myh10, Eef2k, Prmt2ip, Pdgfrb, Il17rd, Hs6st2, Msx1, Crb2, Rnd2, Dlk1, Fmnl2, Colec12, Frem2, L3mbtl3, Cdc6, Piezo1, Atg3, Prkci, Notch3, Cemip2,
Nasp, Prag1, Aplnr, Sulf1, Nid2, Tuba1b, B4galt6, Cdk6, Pcna, Bnc1, Twist1, Kctd10, Nectin2, Tgfbi, Igdcc3, Ptpn13, Wdhd1, Gm10052, Igsf11, Dnmt1, Lgr4, Prr5l, Pard6b, Mycn, Cd84

Down-regulated or lower (250):
Ehd4, Myh6, Tenm3, Cox6a2, Slc7a1, Slc7a3, Sh3kbp1, Pfkp, Sh3bgr, Fosb, Tmod1, Celsr1, Cdkn1c, Nars1, Dysf, Stc2, Tgfb1i1, Herpud1, Lars1, Atf5, Tnni3, Clic5, Pgm5, Pfkfb3, Atf4, Klhl23,
Spon1, Ank3, Egr1, Tnnc1, Ddit4, Azin1, Actc1, Phgdh, Asns, Mical3, Gpi1, Prkca, Sorbs2, Sun2, Serinc3, Hspb1, Chac1, Klhl7, Col4a1, Mical2, Ehbp1l1, Lama4, Jph2, Kcnmb1, Scube1,
Tpm1, Igf2, Obscn, Tnnt2, Hspb7, Rims3, Klf10, F11r, Psat1, Smarcd3, Igsf3, Gm2a, Rbm24, Chchd10, Pth1r, Cyria, Cacna2d2, Col6a2, Aldh1l2, Klf4, Irag1, Myom1, Diras2, Cpt1b, Srl,
Slc8a1, Map3k20, Slc3a2, Jund, Dpysl3, Tpt1-ps3, Epb41l3, Hk1, Chd7, Grb14, Atf6, Mpped2, Nexn, Cnn1, Col4a2, Txnip, Hcn1, Asb2, Cryab, H1f0, Mtus1, Itga7, Plekha7, Cap2, Vcan,
Alpk2, Dstn, Unc45b, Ldha, Slc24a2, Slc7a5, Lrrc4b, Hdac9, Nab1, Myh7b, Itpr1, Col2a1, Crybg3, Myh11, Atp2a2, Cpeb4, Phf10, Cmya5, Jag2, Nebl, Myo1c, Arrdc4, Dmpk, Aldoa, Myl7,
Myl6, Mmd, Rassf5, Myl9, Aars1, Klhdc8b, Trim35, Ccdc141, Cacna1c, Slc22a17, Myo18b, Trib3, Myh7, Pdlim5, Acta2, Hrc, Rbfox2, Kcnh2, Stat3, Ptprd, Atp1a1, Eef1a1, Coxfa4, Adss1, Cacna1d,
Ptges3l, Myocd, Tmem38b, Shmt2, Lrrc39, Atp1b1, Sesn2, Adora1, Smtnl2, Thbs4, Mob1b, Rrad, Kdm4b, Homer2, Cpd, Emilin2, Tnni1, Inpp5a, Usp28, Rcsd1, Casz1, Afap1l1, Lrig1, Trp53inp2, Arhgap1, Clic4,
Filip1, Fbxo32, Apobec2, Trpm4, Junb, Ppp1r3c, Angpt1, Fbxl22, Myl3, Homer1, Gyg1, Itga6, Armh4, Mybpc3, Pam, Arhgap31, Grb10, Gpx3, Fos, Dock9, Nfxl1, Adcy1, Gars1, Reep1, Ldb3,
Acsl1, Cpeb2, Cadm1, Pdk1, Acta1, Myl4, Malt1, Sgms1, Bnip3, Cited1, Ryr2, Ppp1r14c, Myl1, Ttn, Kcnj5, Wnt2, Cnr1, Sars1, Tcf24, Slc25a36, Ppp1r15a, Bmp10, Jag1, Pcdhac2, Cpne5,
Eno3, Pgk1, Kif26b, Dbt, Abtb2, Igfbp5, Cdh2, Anxa6, Hcfc1r1, Flnc, Svil, Map1b, Jun, Nptx2, Cavin1, Actn2, Esrrg, Vldlr, Grk3, Adcy6, Sphkap, Cdo1, Fkbp1a

Set: Pioneering Isl1 Cardiomyocyte Baf60C Rna-Seq GSE80382 1
Study: GSE80382
